# GSE207582_2_v_1_testosterone_mouse

Organism: Mus musculus (genes given as human orthologs)
Source: Harmonizome dataset RummaGEO Drug Perturbation Signatures
Set type: drug perturbation
Association: gene-drug perturbation associations by differential expression of gene following drug perturbation
Measurement: gene expression by RNA-seq

wt orx + prostate wild type testosterone vs noc orx + v prostate arnoc/ vehicle (RummaGEO, )

Increased expression (1155):
CDK10, SPECC1, ANAPC11, THUMPD1, RRAS, RCBTB2, FERMT1, LIMD2, CA8, ARHGEF4, ARRDC1, NEMP1, DAB2IP, TMEM44, CHMP1A, CRIP2, CHCHD6, ZFAND5, CASP9, ZNF395, KCNU1, SLC49A4, ZNF740, ADD2, VPS28,
LAPTM5, GPRASP3, NUBPL, CTDSP2, SMIM5, NFYA, MRPL23, NFKB2, NFKBIZ, PLSCR2, CHTOP, EIF3H, DENND2D, SSBP3, NAB2, DEK, TRAPPC12, TRMT44, GAB1, DIS3L2, TBC1D25, SKI, CTSL, GAS6, KLHDC7A,
LDB1, MGST3, SPTLC3, NHLRC2, CTSB, RELA, CDC42EP1, LGMN, PRUNE1, PIK3IP1, STXBP6, ARID5A, PRELID2, ULK1, TJP2, ODAM, NEDD4L, ZNF821, BTBD8, HADHB, CBX6, KANSL3, INPP5E, METTL27, ARL6IP1,
NCF4, GPR157, SEMA6A, ATF7, NR1D1, GCNT2, CALCOCO1, CYLD, SASH1, NUP85, CYTIP, DHX35, ACVR2B, ACAP2, SGPL1, WWP2, SPSB1, HDGF, ANP32B, MIDN, BBS2, GPAT4, MARCHF2, FOXQ1, LRCH1,
HGSNAT, MAP1LC3B, CDKN1B, CTSA, SNAPC2, NQO2, RASSF9, DCTN4, TBC1D17, SLC40A1, PCMTD2, RARG, ANAPC2, TTLL10, MGME1, AGAP1, ITGB4, SPINT1, LPCAT2, MBNL1, KLF8, CBLC, NOXA1, TMEM63A, OTUD5,
PLLP, UBR7, IFT57, TAX1BP1, DDX59, KLHL24, LCP2, SNX2, TRIM65, TACC2, PTS, PKP4, ZFAND1, SNX5, SH2B1, DERPC, RBM5, RNF220, ELF4, SRC, LIMK2, RBM22, BCL2L14, IGBP1, MPZL2,
ASXL1, NT5C3B, WDR19, VAV1, DZANK1, MRPL24, PCNT, DYNC2I1, SLC26A8, TBC1D10B, SLC15A4, TAB2, PTPN22, NANOS1, CCSER1, CHD3, RWDD3, RNF39, MAN2C1, ADH1C, RAB17, FAM107B, ACSS1, SP100, VSIG10,
CUEDC1, CHMP3, ANO4, RIPOR3, PDP1, CCN3, EHMT2, TNFSF12, ETV6, LEMD2, METAP1D, IL17RD, BRME1, TAX1BP3, GPS2, PDZD4, CRACDL, TFEB, SLC43A2, HEBP2, FZD7, SH3BGRL2, BCL2L11, CXADR, URM1,
MAP2, CBR4, ZNF608, WLS, TRIM8, ADGRG7, IMMP2L, SLC38A3, RBM34, UBE2R2, SMIM30, ENOX2, HADH, VTCN1, EZH1, HACL1, FAM229B, CXCL16, WBP11, COMMD10, ENDOV, CD3E, JAG1, HAUS1, IRF2BP2,
ORAI2, DYNLT2, STX6, GIGYF1, MAML2, HOXB9, FLOT1, RESF1, TIFAB, PARD6B, SCNN1B, SPHK1, DRC3, MRPS9, KIF3A, ITGB6, SECISBP2L, PDS5B, SLC16A11, DNAJA2, FAM13A, FBXO31, SELENOW, TNFRSF1A, SLC38A7,
LRRC61, RBPMS, NUB1, PDE8B, RDM1, KLF6, KLF7, FEM1C, SSRP1, RASA2, GPRASP1, PARL, HDAC3, SART3, MTMR3, L3MBTL3, SHROOM3, TGFBR3, THAP3, MAL2, PCED1B, KIAA1671, CISH, DAZAP2, CREBL2,
TEC, ARPC2, YWHAZ, VPS26B, FBH1, MRM1, SBDS, LIPC, DNAJC2, SYF2, MRTFB, LDAF1, LRRC4, CABLES1, ATP5IF1, CREBRF, TRAK1, THAP4, ZNF414, CENPB, ARHGEF3, EIF1B, AKT2, NELFB, TRNAU1AP,
ZNF512, LGR4, TMEM43, AKIRIN2, ATG14, PDLIM5, TMEM140, ASB3, RUBCN, DBP, DHRS3, JUN, TLR4, PDCL3, EIF4H, NUCLEOLIN, HNRNPA0, PBXIP1, NSMCE2, WDR31, LMBR1L, HMGN1, CSNK1E, ASTN2, PEX3,
IDH3B, PPA2, PATZ1, DDO, UBXN11, MTUS1, MS4A7, CTSW, MINDY1, SLC37A2, CRTAM, RAD18, UBXN6, SUN2, ZNF362, ENPP1, CSTF1, PDXK, KHDRBS1, ZNF704, ERBB2, HDAC6, S100A11, CPNE8, COTL1,
TMPO, NBL1, ORC3, SUV39H1, PDCD5, PYGB, ATG10, ZMYND11, PHLPP1, RALY, ANXA4, CEP89, ZNF444, PLSCR3, SUGT1, HOMER2, APOBEC3H, SMAD5, DNAJC8, DNTTIP2, WASF2, RTEL1, PABPC1, LRRC49, ZNF622,
REEP3, ARFGAP2, HPSE2, CTSS, CNTNAP2, CNP, GPR146, MR1, SQOR, VOPP1, LMNB1, RP9, RNASEL, SELENOP, SCNN1G, GATA3, RASGEF1A, CUTC, PRICKLE1, FES, RASSF10, CPM, AP5Z1, METRNL, SWAP70,
MYCL, CLIC6, UNC93B1, STRIP2, RETREG2, IRF2BPL, TMEM40, STAU1, B4GALT4, CD3G, MVB12B, STAT6, TANC1, CFAP20, RORC, NUMB, MICAL2, CANT1, RASSF7, IP6K1, AKAP8L, CTPS2, STK24, SORD, CAPRIN2,
MUL1, SPOP, MAPK12, EXOSC8, NAA60, ID2, ASAP1, LASP1, ALCAM, ASB4, TBC1D32, SMG6, SLC26A1, MAF1, AMOT, CRACR2A, CTDSP1, SYTL3, ZMYM3, FOSL2, ALPK1, ARHGEF26, NSMF, PCIF1, XPC,
SIRT3, PPP2R5A, ARPC1B, PSMB10, ARRB2, IFIT2, TMEM127, DNAJB6, KIAA2012, TBL1XR1, PCTP, TMEM164, TSPAN8, RPRD2, DBNDD2, EPS8L2, CCNI, TOMM20, PLEKHM1, CHODL, FBXO10, VPS11, PLRG1, VEZF1, CCDC3,
CARHSP1, POLDIP3, PRKAR1A, RASGEF1B, PGLYRP4, ADGRG1, SIDT1, RGS10, WIPF2, BLNK, RELB, MKRN1, CLSTN1, TCP11L2, ANK2, PIK3CG, TMPRSS2, GRB7, GTF2I, PRSS8, EDN1, C6orf62, EMP2, NSMCE1, FBXW9,
DTX3, LRGUK, LCP1, MAP3K1, CD24, CRYZ, NOXO1, NUMA1, ACVR1B, TMEM86A, CGN, RPAP3, NHSL3, POLR2M, ZNF598, EEPD1, POLD3, PRR15L, TP53INP1, SNX33, BSPRY, XPR1, CXCL17, ZNF277, PSKH1,
SMARCD1, KIFAP3, CRY2, MYCBP2, TRDMT1, HPX, CTNNAL1, FAM124A, DNAJC12, ABCC3, DNAH11, LNX1, DACH2, CCDC9, TAF1B, WEE1, RASSF5, RXRB, TBC1D24, HECA, SLC25A36, EPB41L1, KLF13, SMURF1, LSM3,
NUP62, BEX4, SLTM, PLB1, TMEM98, CDC42EP4, TCEA2, HFE, UBTF, FBXW2, SLC9A9, NUDT16, ATMIN, RAB11FIP2, SURF1, ZNF827, TP53BP1, MCM6, ZMAT1, CCDC112, WRNIP1, PRMT2, RHOG, PRMT2IP, LAMA5,
RNF145, DNASE2, SNX6, KDM3B, PCK2, SGSH, JAM2, DIPK2A, PTK2B, BACE2, FOXO4, ZNF629, SHISA5, FNIP2, STARD3NL, FANCC, DYNC1I2, STRIP1, MCC, SPMIP11, RAB5B, EPSTI1, PTGR1, SPART, ZBTB14,
CAMK1, SEMA6C, EHD4, CRYM, ACVR2A, U2AF2, SH2D4A, KCTD21, FAM3C, LRWD1, CWC27, MAPK14, TGIF1, CYP2F1, HCK, EEA1, ATP6V1G2, YPEL3, HOXA10, ITM2B, JUNB, PSMB8, ETFA, HDAC8, CD74,
VPS26A, KHNYN, GULP1, C2CD5, NCOA3, FOXO1, BEX3, SFXN3, CYB5R3, AHR, MEPCE, OSTF1, RAB35, RABGEF1, FAM76A, ENC1, FRG1, TP53RK, MYO1F, CXCR5, IL15, CYP19A1, SPNS2, CIRBP, KLC4,
SPG21, ERICH2, WBP2, KIAA0930, IDS, VANGL1, TPRG1L, PCBP2, ARL6, SRI, SFXN4, FAM168B, CNNM3, RECQL5, TMEM45A, LARP7, SORL1, PBX1, KIAA1217, C1orf21, SLC16A2, UPK1B, SPA17, TNIK, CCDC82,
FBXL5, SOWAHB, HP1BP3, NAV2, HNRNPR, PFDN1, GMPR, FIBP, UBL7, TSPAN12, IRF2BP1, JADE2, FOXK1, SPECC1L, CNOT12, DMTN, FOXJ2, SLC41A1, UMPS, CSPG5, STAT4, EVPL, RNF128, HMGN2, DPP4,
IRF1, ARL13B, HYCC1, GPT2, PPT1, NONO, CRADD, CIPC, SETD5, APPL2, CYP4V2, ELAC1, GSAP, ABCA1, SLC15A3, ZBTB12, GNB1L, HOXD10, DDX52, BCLAF3, MAP4K3, RNASEH2A, ADSS2, ARHGAP18, KRT23,
ELFN1, SMIM3, WDR45, ST3GAL3, HEXB, MYLIP, LBH, ZNF639, GHRL, REEP4, ELF3, CNBP, RNF13, SAP30BP, TSC22D4, C19orf25, RENBP, PLEKHA6, RAP1GAP, APLP2, EFHD2, RAC1, CA2, AIM2, MANBA,
NME5, MAOA, MUTYH, F11R, TRMT2B, CTTN, CORO1B, NR1D2, RADX, PRKAB2, ADPRM, PSMD10, CCDC14, BRI3, SDR9C7, NEK5, DNMT3A, KCNK13, DEGS1, MEF2D, MIMS2, ARHGAP6, FBXL4, TRAF2, PAN3,
HMGB1, KIAA0586, SAMHD1, MPZL1, SH3BGRL, FMO2, BRMS1, LSM11, EDAR, CADPS, TRIM16, DYNC2I2, IFT38, KRT17, CUL1, CD52, STARD3, GNAI2, CSF3R, INHBB, COQ8A, ZRANB1, ZNRF1, MARCKS, ZNF219,
CCDC34, SAXO6, COMT, LPAR6, SPICE1, MAPKAPK2, LRRIQ1, HLA-DQA1, FGGY, PGCKA1, CHMP2B, THRA, PNCK, KCTD20, FZD4, NICN1, HAT1, SLC16A13, RAB43, RPL22, ARHGAP25, SLC8B1, SOCS2, ADD1, LINS1,
KIF21B, CD7, FBXO36, TEN1, DYNC2LI1, FGFR2, TMEM123, ADGRF4, KIZ, N4BP2L1, ZBTB4, SPNS1, TGFA, REV3L, CAPN15, RND2, CIRSR, SNX12, OARD1, PHLDB3, RAP1B, NAF1, SLU7, ATP1B2, FAM234A,
MXI1, TRIM31, ADIPOR1, MED4, CLCN6, AIG1, REPS2, ZDHHC1, MBD2, CALM2, KIFC3, RAB32, APLF, CNIH4, GABARAPL1, TSLIG3C, OTUD1, SLC6A8, ZNF202, TXNDC16, H6PD, GRHL1, PRPF40B, TYROBP, CARMIL3,
TCEANC2, FABP5, RNF43, NECTIN4, MATR3, CPEB2, PLD2, TIFA, CCDC71, DENND1C, HAUS5, RIN2, CAPSL, USE1, NATD1, DAPP1, GPANK1, ETFBKMT, CEPT1, VPS13D, YPEL1, HMCES, CTSH, CCT4, TNS2,
ZC3H3, TSTD1, SIK1, MAP3K20, PTTG1, GPR39, CTC1, ESR1, NR3C2, CLIC1, NOBOX, DAPK1, FOXO3, POLR1C, RAP1GAP2, GRK4, RTN4, RUNX1, SAP130, TMX4, ALOX12, CHL1, IL6R, IPO13, USP43,
CEP70, SMS, CDKN1C, RHBDL3, SPRY1, ACADL, HUS1, STOML1, LANCL1, NAGPA, IFT88, ACIN1, CDC14A, CAP1, VPS41, HSPA2, TIMP2, ARHGAP19, TCOF1, EPN2, IFT80, CHAMP1, ZFP36L1, BCAS3, IQCK,
DESI1, CASP6, PSME2, FUT9, MYG1, DCDC2, CRTC3, C1QB, KRT19, GSTT1, GABBR1, MDFIC, TPD52L3, PRKAB1, PLXDC1, CRACR2B, NGEF, RXYLT1, PTPN18, FAM237B, ITPR1, PPP1R1B, CNOT10, WDR82, ABHD4,
LARGE1, LYZL4, DGUOK, RFC3, MTHFSD, PACS1, PINK1, LMBRD1, ACADVL, LMO7, MMP15, TMCO4, RDH10, PDE2A, ATXN7L3B, SNW1, DDX41, SLC25A20, CLDN4, C11orf58, EPB41L4B, PRR5, AMIGO2, FNTA, PNPLA7,
IL2RG, SLC4A7, EFNA1, PAMR1, WWC1, BEX2, DTNBP1, SDC4, ADD3, NSUN6, ARL4C, MBP, LGALS3, CCNDBP1, CBX7, ATG4B, TNFRSF13B, SOCS5, CD300LF, EIF3E, ARFRP1, SLC25A45, ITPRIP, EMD, SARDH,
TSPAN7, AGFG2, PPP1R9B, RAB27B, PRXL2C, BATF3, CCDC148, INPP5D, SMYD3, TGFB2, SDHA, RERE, GAR1, CCDC90B, INPP5K, ING5, ANKRD27, PSME1, KCNK5, BIK, DAGLB, EEF2K, CCDC163, CZIB, LRRC31,
AIF1, HGS, MLLT6, CD244, DSC1, TMEM106A, SEC24B, CCDC122, KLHDC8B, TP53, LCMT1, DDX47, NEU2, HOXA13, EPHX1, NPB, TPBG, YY1, ECHDC2, FN3K, PPP2CB, CCRL2, KATNIP, TEF, PLEKHH1,
TMEM64, ETS2, ACSS3, TBC1D5, PTP4A2, VILL, PRKAR2B, ZBTB39, BZW2, MOCS1, MARK2, PER2, NPM1, PLCG2, FAM234B, GADD45B, ABHD17C, PLK2, STRADB, TSPAN15, GNS, TSPAN9, ANKRD42, CYP2S1, ACADM,
ADCK5, IFT81, RTCB, CAPG, RAD52, TMEM131L, SELENOH, PER3, ZHX2, CAV2, ARMC10, GLUL, GINS4, FAM151B, SFSWAP, RIPK4, PTPRA, CLDN8, INTS12, AOPEP, STARD4, MAP1LC3A, PHF23, NAA35, MTX2,
DUSP16, MTA1, BPHL, CXXC5, APOBEC1, ZNF467, SIX4, PTPRJ, NOP53, DCTN2, GPR160, MVP, NSMCE4A, NFIB, BNIP3L, PIK3R2, CHKB, RTF2, HSCB, SLC29A1, POU6F1, ENTREP1, TMEM9, CAB39, NSMAF,
MAPK3, ZDHHC9, EVL, PSPC1, TECPR1

Decreased expression (1169):
A3GALT2 AACS AARS1 AASS ABCA5 ABCA7 ABCB10 ABCB6 ABCB7 ABCC4 ABCD3 ABCE1 ABCF2 ABHD13 ABHD3 ABL2 ABO ABRAXAS2 ACAA2 ACAD11 ACAT1 ACBD5 ACE ACLY ACOT11
ACOT6 ACOT7 ACOX1 ACOX3 ACRBP ACSL4 ACVR1 ACY1 ADCY6 ADI1 ADK AFAP1L2 AGPAT3 AGR2 AGTPBP1 AGXT2 AHCY AHCYL2 AIFM1 AJM1 AK4 AKAP13 AKAP19 ALDH18A1 ALDH1L2
ALDH6A1 ALDH7A1 ALG12 ALG3 ALG5 ALPL AMIGO3 AMT ANGPT2 ANKDD1A ANKFN1 ANKH ANKLE2 ANKRD10 ANKRD13A ANKRD13B ANKRD22 ANO6 ANXA1 ANXA2 ANXA6 AP2A2 AP3M1 AP3S1 AP4B1
AP5B1 APOA2 APOF AQP8 ARCN1 ARF4 ARFGAP1 ARFGAP3 ARFGEF2 ARFGEF3 ARFIP2 ARG2 ARHGDIG ARHGEF19 ARID2 ARID3A ARL1 ARL5A ARMCX3 ARSB ASB11 ASCC3 ASL ASNS ASPH
ASRGL1 ATF4 ATG4A ATG5 ATG9B ATP13A1 ATP13A3 ATP1A1 ATP1B3 ATP2A2 ATP5MC1 ATP6AP1 ATP6V0A1 ATP6V0A2 ATP6V1C2 ATP7B ATP8B1 AUH AUTS2 AZGP1 B2M B3GALNT2 B4GALNT1 B4GALNT3 B4GALT6
B4GALT7 BAIAP2L1 BBLN BCL2L2 BDH1 BECN1 BET1 BET1L BIRC6 BLTP3B BLZF1 BMP7 BMPR1B BNIP1 BNIPL BOP1 BPNT1 BRMS1L BSCL2 BSG BTBD3 BTG2 C10orf62 C11orf24 C18orf32
C18orf54 C1GALT1 C1GALT1C1 C1orf122 C1orf216 C1orf74 C1QTNF12 C2CD2 C2CD4A C2orf81 C3orf22 C6orf141 C8orf58 CAB39L CACNA1I CACNB3 CAD CADPS2 CALN1 CALR CANX CARD14 CBS CCBE1 CCDC127
CCDC167 CCDC92 CCDC92B CCDC93 CCND3 CCNO CCNT2 CD151 CD28 CD320 CDC25A CDC37L1 CDC42SE2 CDC50A CDC7 CDK18 CDK7 CDKL2 CDR2 CDV3 CECR2 CELA1 CENPC CEP68 CEP76
CERS4 CGREF1 CGRRF1 CHAC2 CHD9 CHID1 CHP1 CHPF2 CHRNB2 CHRNB3 CHRNB4 CHST12 CHST13 CHUK CIB3 CIB4 CILK1 CIMIP2C CITED2 CLCN3 CLDN23 CLIC3 CLINT1 CLN5 CLPTM1L
CLTC CMPK1 CMPK2 CMTM4 CNIH1 CNOT11 CNST COG1 COG5 COG6 COL6A3 COPA COPB1 COPB2 COPE COPG1 COPZ2 CORO1C CPEB4 CPNE5 CRABP1 CREB3L1 CREB3L2 CREB3L4 CRELD2
CRLF1 CRTAC1 CRY1 CRYBG2 CSAD CTH CTHRC1 CTIF CTNNBIP1 CUL4A CXXC4 CYCS CYP20A1 CYP4B1 CYP51A1 CYSTM1 DAAM1 DACH1 DACT1 DAP DBT DCAF4 DCLK3 DCLRE1B DCXR
DDB1 DDIT4 DDOST DDX11 DDX19B DDX55 DEFB115 DEFB116 DENND3 DEPDC5 DERA DERL2 DERL3 DGKA DHCR7 DHRS1 DHTKD1 DHX16 DHX57 DISC1 DLGAP3 DMXL1 DNAAF3 DNAJB11 DNAJB14
DNAJC1 DNAJC16 DNAJC3 DNASE1L2 DNER DOC2B DPF1 DPP3 DUSP23 DUSP3 DYNC1I1 E2F1 E2F2 EDEM1 EDEM2 EDEM3 EDN2 EEF1AKMT3 EEF1G EFCAB5 EFNA3 EFR3B EFS EHHADH EIF2AK3
EIF2B1 EIF2D EIF3L EIF4EBP1 EIF4G1 ELF5 ELP2 EMC7 EMC8 EML5 EML6 ENPP3 ENTPD7 ENTREP2 EPB41 EPG5 EPHA4 EPHB6 EPPIN EPRS1 ERBB4 ERGIC1 ERGIC2 ERLEC1 ERLIN1
ERO1A ERO1B ERP29 ERP44 EWSR1 EXOC7 EXTL2 EYA3 FAH FAM114A1 FAM120C FAM149A FAM162A FAM184A FAM186A FAM20C FAM53C FAM91A1 FARP2 FAT1 FBF1 FBXL18 FBXO9 FCAMR FCHSD2
FDPS FEN1 FGFBP1 FICD FKBP11 FKBP2 FKBP5 FKBP9 FLRT3 FNDC3A FNDC3B FOXK2 FOXRED2 FPGS FUCA1 FXYD3 FZD5 G6PC2 GALE GALNS GALNT17 GALNT18 GALNT4 GALR2 GANAB
GARS1 GATB GATC GBF1 GCAT GCDH GCHFR GCLC GCN1 GFPT1 GFRAL GFUS GGA2 GGCX GGT1 GGT6 GGTA1 GID8 GJB2 GJB3 GK5 GLB1 GLG1 GMFB GMPPA
GMPPB GNAS GNAT2 GNMT GNPNAT1 GNPTAB GOLGA1 GOLGA3 GOLGA5 GOLGB1 GOLT1B GORASP1 GORASP2 GOSR2 GPATCH2 GPER1 GPHRA GPR180 GPR75 GPR83 GPX3 GRAMD1A GRAMD2A GRHL2 GRIK2
GSDME GSR GSTK1 GTF2H1 GUSB GZF1 H1-0 HABP4 HACD2 HAPLN4 HCFC2 HDAC9 HDLBP HEATR4 HELZ HERC2 HERPUD1 HEXIM1 HID1 HIF3A HIGD1A HK2 HM13 HMGCL HMGCR
HMGN3 HNRNPA2B1 HNRNPA3 HOGA1 HOMER1 HOOK1 HOXB13 HPS1 HRH3 HS6ST3 HSD11B2 HSD17B12 HSD17B7 HSD3B7 HSDL2 HSF2 HSP90B1 HSPA13 HSPA5 HTR3A HTRA2 HUS1B HYOU1 ID4 IDI1
IER3IP1 IGF2R IGFBP2 IL17RC IL1R1 IMPDH1 INSIG1 INTS10 INTS2 INTS3 IP6K2 IPO4 IPPK IQGAP2 IRAK1 IRF2 IRGQ IRS1 ISG20 ISOC1 ITFG1 ITPR3 ITPRIPL1 IVNS1ABP JMJD8
JPT2 JTB KANK4 KATNBL1 KBTBD11 KBTBD13 KBTBD8 KCNAB3 KCNIP3 KCNK1 KCNK3 KCNK6 KDELR2 KDELR3 KDM5C KDSR KEL KIAA1549 KIF21A KLF15 KLHL27 KLHL42 KMT2C KMT5A L2HGDH
LAMC2 LANCL3 LAP3 LARP1B LARP4 LCORL LDHA LDLR LEO1 LGALS3BP LIG3 LMAN1 LMAN2 LMF1 LPIN2 LRATD1 LRBA LRRC3B LRRC52 LRRC58 LRRC59 LRRC74B LRRC8B LSS LYRM9
LYSMD3 LZTR1 LZTS1 MACROD1 MAGED1 MAGT1 MAN1A1 MAN2B1 MANBAL MANF MAP3K13 MAP3K21 MAP3K6 MAP7D1 MAPDA MAPK1 MAPK13 MAPK6 MAPRE3 MARS1 MAST2 MAT2A MBLAC2 MBNL3 MBTPS1
MCCC1 MCEE MCFD2 MCTP2 MED22 MEN1 MFHAS1 MGARP MGAT5 MIA2 MIA3 MIB1 MIGA1 MLEC MLPH MLXIPL MME MMGT1 MMP16 MMUT MON2 MORF4L2 MPI MPND MPP2
MPP3 MROH2B MRS2 MSMB MSMO1 MT3 MTHFD2 MTMR10 MTMR2 MTMR4 MX1 MXD4 MYB MYCBP MYDGF MYH10 MYO1D N4BP2 NACC1 NADK NAGLU NANS NAPG NARS1 NBAS
NBEAL2 NBR1 NCAPH NCOA1 NCOA4 NDE1 NDUFA1 NECAP1 NEK7 NEMF NFE2L3 NFIL3 NGLY1 NINL NKAIN1 NKIRAS1 NKPD1 NKTR NKX2-6 NKX3-1 NOL3 NOL6 NOTCH3 NPC1L1 NPC2
NPDC1 NPLOC4 NRAS NRG1 NRIP1 NRIP3 NSD3 NSMCE3 NUCB1 NUCB2 NUDCD1 NUDT22 NUP93 NVL NXNL2 NXPE4 ODC1 ODR4 OR51G1 OS9 OSBPL1A OSBPL5 OSGIN1 OST4 OSTN
OTUD3 OVOL1 P2RX2 P2RX6 P2RY2 P3H4 P4HB PACC1 PAPPA2 PAPSS2 PAQR3 PAQR8 PARP16 PARP8 PCSK7 PDE1A PDHX PDIA2 PDIA3 PDIA4 PDIA5 PDIA6 PDLIM2 PDP2 PDXDC1
PDZK1 PECR PERM1 PERP PEX11G PFAS PFKFB2 PFKFB4 PGAM1 PGAP2 PGK1 PGM3 PGS1 PHC3 PHF19 PHF6 PHGDH PHKB PHYKPL PI4K2B PI4KA PIAS3 PIGA PIK3C2G PIK3R3
PIRT PITPNM2 PKD1L3 PKD2L1 PKM PKNOX2 PLCD1 PLCH2 PLCXD2 PLD3 PLPP5 PLS1 PLS3 PMM2 PNPLA6 POLE4 POLR3G POM121C POMGNT2 PPA1 PPFIA1 PPFIA3 PPHLN1 PPIB PPIF
PPP5C PRDM15 PRDX4 PREB PRELID3B PREPL PRKAA1 PRKAA2 PRKAR2A PRKCD PRKCE PRLR PROB1 PROM2 PRR14L PRRC1 PRRG1 PRSS53 PSD4 PSIP1 PSMD1 PSME4 PTCHD1 PTGDR PTGDS
PTGES PTK2 PTP4A1 PTPN11 PURB PYCR1 PYCR2 QNG1 QPCTL QSOX2 RAB10 RAB11FIP1 RAB11FIP4 RAB1A RAB27A RAB38 RAB39B RAB3A RAB3D RAB5IF RABIF RALGAPB RALGPS2 RAPGEF4 RASD1
RBM47 RCCD1 RCHY1 RCN1 RCN2 REEP5 RELCH RER1 RFNG RFTN2 RGS2 RGS7BP RHBDD3 RHBDL2 RIC1 RINT1 RIOK3 RMDN2 RMND5A RNF130 RNF157 RNF186 RNF4 RNFT2 RPN1
RPN2 RRBP1 RRM2 RRM2B RSAD2 RUSF1 RWDD4 S1PR3 SAMD12 SAR1A SAR1B SARAF SC5D SCAMP1 SCAP SCFD2 SCGB3A2 SCMH1 SDF2L1 SEC11C SEC13 SEC16A SEC22B SEC22C SEC23B
SEC23IP SEC24A SEC24D SEC31A SEC61A1 SEC61B SEC61G SEC63 SEL1L SELENOF SELENOI SELENOK SELENOS SEMA3A SERF2 SERINC3 SERP1 SETDB2 SFMBT1 SFXN1 SFXN2 SGIP1 SGK1 SGMS2 SGO1
SGPP1 SGSM1 SH3BP4 SHMT1 SIKE1 SIL1 SIN3B SKIC3 SLC11A2 SLC12A2 SLC16A6 SLC17A9 SLC19A1 SLC1A4 SLC1A5 SLC20A2 SLC22A15 SLC22A17 SLC25A17 SLC25A22 SLC25A25 SLC25A30 SLC25A32 SLC25A43 SLC25A44
SLC25A48 SLC26A4 SLC29A3 SLC2A12 SLC30A10 SLC30A4 SLC30A5 SLC30A7 SLC33A1 SLC35A2 SLC35B1 SLC35B4 SLC35C1 SLC35D2 SLC35E1 SLC35F6 SLC37A3 SLC37A4 SLC38A1 SLC38A10 SLC39A10 SLC39A11 SLC39A14 SLC39A7 SLC44A4
SLC4A4 SLC6A2 SLC6A4 SLC6A9 SLC75A1 SLC7A1 SLC7A4 SLC7A5 SLC7A6 SLC7A8 SLC9D1 SLCO3A1 SMARCD3 SMG9 SMIM1 SNAP29 SND1 SNORC SNTB1 SNX1 SNX13 SNX16 SOCS7 SPC25 SPCS1
SPCS2 SPDEF SPINK1 SPINK5 SPINK8 SPPL2A SPTSSA SQLE SREBF2 SRM SRMS SRP19 SRP72 SRPRA SRPRB SS18L2 SSR1 SSR2 SSR3 SSR4 ST3GAL5 ST6GALNAC4 STAT2 STIM1 STK39
STOX2 STT3A STT3B STX3 STX5 SUCO SUOX SURF4 SURF6 SUSD2 SVIP SYBU SYNDIG1L SYNJ2 SYT10 SYT3 SYVN1 TACR3 TARS1 TARS3 TAS1R1 TBC1D23 TBC1D8B TBC1D9B TBL2
TBPL1 TCAF2 TCN2 TDG TEAD4 TECTB TENT5A TENT5C TEX10 TFAP2A TFDP1 TFG TFRC THOC2 THOP1 TIAM2 TICAM1 TIMP4 TK1 TKFC TKTL1 TLCD2 TLE4 TLN2 TM7SF2
TM9SF1 TMC6 TMED10 TMED2 TMED3 TMED9 TMEM117 TMEM120B TMEM139 TMEM150C TMEM165 TMEM167A TMEM167B TMEM183A TMEM184A TMEM214 TMEM238L TMEM263 TMEM38A TMEM39A TMEM50B TMEM63B TMEM70 TMEM79 TMEM87B
TMF1 TMPRSS4 TMTC4 TNFRSF21 TOR1B TOX3 TP53INP2 TPD52 TRABD TRAFD1 TRAM1 TRAPPC10 TREH TREX2 TRIP11 TRPV6 TSC22D3 TSLIG3A TSPAN14 TSPAN3 TSPAN5 TSPYL4 TTC13 TTC23L TTC39A
TTC39C TTC7B TTLL7 TUBA1C TUBB4B TUBG1 TUBGCP4 TULP3 TXNDC5 UBA1 UBA5 UBE2J1 UBE3C UBE4A UBQLN2 UBR3 UBXN4 UBXN8 UCK2 UCP2 UFC1 UFM1 UFSP2 UGGT1 UQCRFS1
URB2 USO1 USP15 USP16 USP32 USP33 USP38 USP49 USP53 USP6NL VCP VEGFA VKORC1L1 VMA21 VPS13C VSIG8 WDR59 WDR7 WFDC13 WFDC3 WFDC8 WNK2 XK XPNPEP1 XPOT
YIPF5 YIPF6 YKT6 YWHAH ZBTB16 ZBTB18 ZDHHC24 ZFC3H1 ZFHX2 ZFYVE27 ZNF106 ZNF25 ZNF324 ZNF354B ZNF367 ZNF664 ZNF697 ZNF791 ZSCAN29

Study: GSE207582
Link: https://rummageo.com/term-search?q=GSE207582
